# ZBTB39

Organism: Homo sapiens
Source: CM4AI KOLF21J CRISPRi Gene Perturbation Atlas, Harmonizome

Up-regulated genes (256):
ERICH6, DLX5, PCDHA8, ZNF441, PHF20L1, LRRC25, MB, TOR1AIP1, CLEC19A, SAG, SLC10A6, TLR3, SAP30, HEPACAM2, GNAT3, CLCN3, AKAIN1, MARCHF6, MDFIC2, PRSS2, OR4M1, GET3, POLR2H, BSND, THOP1,
CCL5, TNFRSF6B, KY, SLC5A9, LY6H, KCNJ9, RPA4, PSMA8, SLC22A25, ADAM29, TRIM50, CNGB1, GRM6, NOBOX, PLSCR4, TAS2R13, IL23R, ARHGAP24, ASTL, OR11H4, MR1, BTNL9, EPO, SACK1H, AMDHD1,
HAO2, PXDC1, TNF, MPP4, GRIN2C, DACT2, ABCC12, PRDM12, MEP1B, CHRDL2, ALDH18A1, NUTM2D, HCLS1, DAOA, NRGN, USH1G, SPINT4, PRM1, MMP19, PAPOLG, R3HDML, TM4SF1, ODAPH, GPT, PLEKHG4B,
SRP54, CELF5, RPL38, JAKMIP2, SNRNP70, CHRNB2, ENO4, HSPB3, PARD3, C8orf82, RXFP2, KCNT1, PRB2, PCDHGB4, CLEC3A, EPCIP, EPHA2, ANGPT1, SFTPB, CFAP184, ANKRD63, SMIM31, KCNK3, NLRP5, CDRT15L2,
TLR1, NR1H4, KNG1, PATE1, FAM9B, TMEM40, RLBP1, C4orf17, MSX2, OLIG3, HTD2, KHDC3L, IFIT1B, CA5A, PCDHA2, LRRC31, OR2L5, GOLGA7B, KCNV1, VWA3B, TBX3, NUP214, SNX33, IL19, GYS2,
PAX6, TFEC, ITIH2, OTOA, SQOR, BMP5, IAPP, DSG3, RAD9B, NEK10, AKR1C2, C12orf71, CLDN5, MLANA, TUBAL3, ZC3HC1, NPIPA3, PAMR1, TIMD4, OR2L2, ACSM2B, CYSLTR1, MRGPRX1, REV3L, HTR1B,
SOX8, APBB1IP, SLCO1B3, DDN, SPATA31H1, OR10A6, PRR15L, POU4F3, SMCO2, SYT5, SLC39A2, FSHR, FGD1, STIL, TEKT1, DLEC1, GABRR2, GIMAP8, DUOX2, RP1, ANGPTL5, AQP8, TXN2, ASB17, SELENOP,
SLC7A4, B4GALT3, KRT20, TOM1L1, SPRY3, RAMP3, NRROS, KLK3, ALOXE3, CHADL, POTEF, PGR, MAJIN, SLC9A2, MIP, CBLN3, ECSCR, GFI1B, MAMSTR, SH2D4B, DKK1, SGCG, MAGEB17, FCGBP, LY6G6D,
FGFBP1, LPA, TMPRSS7, MS4A18, MAP1LC3C, TNRC6A, PRR20G, C8orf89, SCG2, UPK1A, AQP1, RXRG, AOC1, LOC124900192, KIF19, CLEC9A, IL6, SLC30A7, CAPN9, FUT5, GSTA1, TENT5D, C6orf118, OASL, SERPINB7,
TINF2, ADAMTSL5, CYP4F12, OR8D4, GOLGA8R, CPHXL, TLR8, ACTL10, CHIT1, SETD5, SLC23A2, ADRB1, ALG10B, TEX28, MUC20, EXOSC2, KCNK15, MATN1, CROT, SNTN, CIST1, LKAAEAR1, ZFP36L1, SNRK, AK9,
PAPSS1, TIPE2, UBA7, NEUROD1, APOBEC1, MMEL1
